TBK1 DRUGINHIBITION HUMAN GSE53658 SAMPLE 1958
Homo sapiens, KEA3, kinase perturbations GEO library

Content: genes that change after a single kinase is perturbed (GEO study)

Genes (274):
YWHAE, RNU1-3, SRSF3, PLD6, DUS4L, TPGS2, PDSS1, PCGF6, RNVU1-7, NPAS1, MIMS2, RPP40, UQCC2, NBL1, NASP, IFT25, STXBP2, LAS1L, SPON1, PRORP, SUCLG2, PALD1, PMPCB, MCM5, REX1BD,
DHFR, C1QL4, PLEKHG4, DCPS, CST3, MTR, OARD1, PSEN2, SNUPN, EFNB3, CDC45, EPRS1, SRBD1, UFC1, TMEM134, MOV10, FIS1, MTHFD1, ESPNL, IDH2, TBCB, CKAP4, PAAF1, MIPEP, RNU1-1,
RFTN1, LAP3, APOC1, FGFR3, ADAM11, EEF1A2, GRK6, LY6E, TSPO, RNF10, SRM, NT5DC2, DNPEP, APIP, PLGRKT, ACSS1, PSMB10, TMEM177, TIMP1, RWDD4, HNRNPA1P10, ETFB, TAMM41, SDSL, CITED1,
ACO2, GPN1, PPP1R14A, CPNE1, WNT3A, APEX2, SOX18, NTPCR, LAMB1, DPYSL4, SLC25A15, FUOM, FBRSL1, UBAP2L, FXYD6, SRSF7, RPS21, RAB3IL1, MRPL20, SEL1L3, C1orf54, ID3, TXNDC5, CUTC, RBM3,
WSB2, NIPSNAP1, NAA15, VKORC1, NMRAL1, PEX7, SRSF6, ZPR1, FUBP1, SNORD96A, GSTO1, LOC81691, RABL6, TRAP1, EXOSC6, PRMT7, TACO1, SMAD6, MAGOHB, NBN, DTNA, HEY1, TMEM54, TIMM8A, SCARNA18,
BZW2, PHB2, LGALSL, GATD3, B9D1, PTGES3, RFLNB, CAPN1, HPS6, AGPAT2, GSTO2, RNVU1-18, SLC25A6, IFI35, GSS, IFITM2, TARDBP, GMPS, BLOC1S1, FSTL1, DDX46, MSN, CRABP2, CENPV, MAPK12,
FAH, PDCD5, PLSCR3, EFHD2, WDR77, XRCC5, MRTO4, ADH5, ISG15, MGST2, SERPINH1, EIF2S2, JPT1, QDPR, AMOT, AIG1, KMT5A, DBNL, DYNC1I2, VPS33A, CUEDC2, MRPL30, TMEM14C, FAR2, TRIP13,
TEAD2, MRPL15, VPS72, SLC25A17, HACL1, PROCR, NISCH, ASMTL, LRFN4, WDFY1, NUDT2, RRM2, HEBP2, AIP, PMF1, SPC24, TMEM14B, AATF, LXN, SLC24A1, SPC25, FKBP10, HTRA1, MAP3K6, GLUD1,
TYMSOS, DFFB, VPS36, PPOX, RPRML, OSGEP, NCS1, NUP88, RBPMS2, ANKMY2, TTC27, MARCKSL1, NSFL1C, RCL1, FDPS, ORC3, RBBP9, PISD, RBM12, RNU11, TIMM10, IRS4, TOR3A, MAPKAPK3, MIR586,
DARS2, EXOSC5, SLC25A11, LINGO1, IGF2BP3, NTAQ1, IAH1, NYNRIN, RPL29, LGALS3BP, GAL, LACTB2, VPS9D1-AS1, ACY1, PIR, SERPINF1, ODC1, DMAC2L, PFKL, SETMAR, ADAP1, RPS7, FOXF2, UBL4A, WARS2,
EEF1B2, OAF, PSIP1, UQCC5, DHRS11, ATXN7L3B, MRPL17, RRP7A, POP1, ALDH1B1, ACOT13, RAB40B, MACROH2A2, CA2, MOCOS, ASS1, BST2, DERA, PRPS2, MRPS2, SCO2, RNH1, CNPPD1, PSTPIP2
